Organism: Homo sapiens
Source: Enrichr library LINCS L1000 Chem Pert Consensus Sigs
Set type: genes differentially expressed after treatment with a drug or compound
Resource: https://maayanlab.cloud/sigcom-lincs/#/Download

Up-regulated or higher (244):
CXCL13, PPP1R14B, TTK, PUF60, SUV39H1, RDH14, STIP1, CDC20, SYNCRIP, ENTR1, TFPI2, TUBB3, EFHD2, DZIP1, PSRC1, CXCL6, NEFH, SKP2, ELP5, NPY, ANP32E, CD81, KIF5C, NPIPB3, UBE2M,
MAT2A, CETN3, NPR3, MARCKS, NCK2, RNF167, CAPN3, IFRD2, SCGB2A1, PTN, IRAK1, BCL2, XPO1, MAGEA3, CDKN3, TSPAN4, LGALS3BP, NOP56, RHOBTB3, CTPS1, CDC25B, MRPL12, TOR1A, POP5, KIF15,
TOP2A, ID1, IGF1, DDX39A, DLGAP5, LGR4, TRHDE, SNRPD1, HNRNPM, ALDH1A2, GREB1, PAK1IP1, PNN, CHGB, NTS, TUBB4B, GPI, ASCL1, DBF4, ALCAM, IGFBP4, COG7, RBM14, ZNF551, TIMM13,
RUVBL2, SRRT, NUDT15, GNAI1, MYCN, RAD54B, ERLIN1, COL1A2, DOCK10, COTL1, SEMA5A, CSRP2, EIF5, NUP37, KPNA2, AOC1, POLR2L, CENPF, LMNB2, TTC28, BUB1, ID4, PTTG1, NRCAM, PLPP3,
NUMA1, TRIP13, ANKRD10, PDGFRA, CCDC86, MYB, RNF138, KAZN, PRMT1, KHK, SLC7A1, ESPL1, BAHCC1, ABCC5, HNRNPA2B1, ATP8A1, FABP5, LSM5, BIRC5, ADI1, PRPF4, LMO4, TOX3, TRIM28, NAT10,
NUP62, POLG2, NR2F1, RND3, EXOSC4, PSMB8, TMEM14A, CORO1A, MCM7, KIF20A, CEBPA, P2RX5, ASPM, SLIRP, ORC5, MAP7, C1QB, CCNA2, AGPAT5, C1QA, SRSF6, NFASC, MRTO4, UBE2S, RXYLT1,
RBBP6, TSPAN12, MCM5, SMC2, PBK, TARBP1, DNAJC9, EHD3, KIF14, CEBPZ, ZNF587, FBXO11, KCNK3, TBC1D9B, COL3A1, NECTIN3, FBLN5, GOLGA8A, PILRB, ASRGL1, TPM4, MRPS16, CDC42EP3, ENPP2, FEN1,
MAGEA12, CXCL12, IL13RA2, ATP8B1, PBX1, LUM, PFAS, CPS1, HNRNPAB, PLK1, NME4, HMMR, ZNF146, G3BP1, CCNF, GEMIN4, FSD1, PAX5, CKS2, POLR2I, C7, PRPF19, MAGEA6, CAD, BASP1,
SRSF1, AURKA, PCDH9, FOLR1, ODC1, MIS18A, RNPS1, TMEM223, SLC39A4, CLU, ZNF586, COL6A3, AKAP12, ZWINT, ENG, GPM6B, NOP16, DLK1, TMEM176B, PCOLCE2, GNG11, CHAC1, CCNB2, TIMM9, GOLGA8H,
TMEM176A, CXCL9, XYLT1, UBE3B, ZNF544, SLC37A4, SLC25A32, SERPINE2, COL4A3, CEP55, CDH2, PGAM1, CD38, TNFRSF21, COLEC11, PTGER4, TARP, ING3, HMGB2

Down-regulated or lower (249):
KLF6, GDF15, CCL20, MICA, CA2, WDR45, CDH1, HBB, GLRX, IL6, COX7A1, RRAD, REG1A, PXN, COMP, AEBP1, APOD, ELOB, PAPSS2, SCD5, CYTL1, MAP4K4, SPINK1, TSC22D3, FABP4,
RAB29, ARPP19, KIAA0513, GJA1, OPHN1, THBS4, DYNLT1, OGFRL1, SLC31A2, INHBA, SFTPB, PRRG1, ITGAV, NEU1, MAP3K7CL, PER1, TPP1, MT1M, FN1, ACKR3, HLA-B, GNS, NCF2, UBE2B, S100A8,
PDLIM4, FKBP4, PDZK1IP1, ATP6V1H, TIPARP, THEMIS2, DUSP3, SQSTM1, PCMTD2, ATP2B1, NMB, TSC22D1, EPCAM, MECOM, RAB11FIP1, PLAAT3, SLC20A1, GSTM3, DDIT3, LAMB3, SDC4, CTSE, CD44, CAPN2, BACH1,
NAMPT, CLCN4, ALOX5, RGCC, ATP1A2, CCPG1, JUND, BTG3, GREM1, CHST15, COQ8A, DHDDS, BHLHE41, ATF3, VSIG4, TXNIP, FPR1, PLN, ARMCX3, LMO3, SLC11A1, CPA3, OLFML2B, CLTB, RPS4Y1,
TYROBP, STX12, CEACAM6, SMYD3, SERPINA1, MAOA, GABARAPL2, TIMP3, G0S2, PDGFRL, MAP7D1, CXCL14, S100P, LMBRD1, PFKFB3, MYO6, CYP1B1, EIF1AY, ANXA4, CST6, AQP9, CD163, ZW10, SFRP4, TLR4,
GPRC5A, RNASE1, MAFF, S100A9, AGR2, LRRC15, ERAP1, NELL2, CLEC4A, CYP1A1, ACSL1, IER3, RAMP1, BAG3, MMP11, WIF1, CD9, S100A10, LPL, TMBIM1, CDKN1A, GABARAPL1, CLEC5A, CD74, HBP1,
TLR1, ADGRG6, MAP3K8, S100A7, FBXO28, SVIL, C5AR1, EEF1A2, SERPINF1, STX3, IFI6, THBS1, DDIT4, TSPAN13, ELOVL5, EZR, COL10A1, F13A1, HOPX, CSGALNACT2, ABHD4, CXCL8, CCN2, JAK2, TPSAB1,
GBP2, DEPP1, GSTO1, PRKCH, NVL, MXRA8, CXCL2, STK38L, CD36, MDM2, PLEKHA5, COL11A1, HERPUD1, TREM1, GPC3, NUPR1, CTSK, NXN, TGFBI, CEBPB, MAP1LC3B, PPT1, MGP, MXRA5, LRP10,
NPC2, POSTN, TOB1, YPEL5, TCTN2, SPP1, GADD45B, SH3GLB1, IL1RN, MDK, MAFB, KDM5D, MCL1, F2RL1, SERPINE1, SOX9, DNAJA3, DRAM1, CD93, EMP1, SHTN1, ZMAT3, ASPN, OSER1, SAT1,
CST3, RNF128, BTG2, SERINC1, VAMP8, RP2, FBXO2, PMEPA1, AREG, MMP9, SCPEP1, CD99, PSAP, CD55, PPP1R1A, NECAP1, ARG2, BCL2A1, OPTN, HEXB, ATP6V1D, PELI1, NFE2L3, ATP6V0E1

Set: Mestranol
